Organism: Homo sapiens
Source: Enrichr library Drug Perturbations from GEO 2014
Set type: genes differentially expressed after treatment with a drug or compound
Resource: http://www.ncbi.nlm.nih.gov/geo/

Up-regulated or higher (100):
- AHPC
- AMPDH3
- CLPP (caseinolytic mitochondrial matrix peptidase proteolytic subunit)
- CRC
- DHCA
- DHCB
- ETFA (electron transfer flavoprotein subunit alpha)
- ETFB (electron transfer flavoprotein subunit beta)
- FHA1
- GABT
- GCDH (glutaryl-CoA dehydrogenase)
- GLOA1
- GLTA
- GNPTAB (N-acetylglucosamine-1-phosphate transferase subunits alpha and beta)
- HCP1
- HFLK
- HSPD1 (heat shock protein family D (Hsp60) member 1)
- ICMP
- IDH
- IMM2
- LEXA
- NRDA
- NRDB
- OPRH
- PA0082
- PA0083
- PA0084
- PA0086
- PA0126
- PA0506
- PA0613
- PA0614
- PA0615
- PA0616
- PA0617
- PA0618
- PA0619
- PA0620
- PA0621
- PA0622
- PA0623
- PA0624
- PA0625
- PA0626
- PA0628
- PA0629
- PA0630
- PA0631
- PA0632
- PA0634
- PA0635
- PA0636
- PA0637
- PA0638
- PA0639
- PA0640
- PA0641
- PA0643
- PA0644
- PA0645
- PA0646
- PA0648
- PA0900
- PA0907
- PA0910
- PA0911
- PA0922
- PA0962
- PA1053
- PA1830
- PA1845
- PA2288
- PA3001
- PA3008
- PA3529
- PA3729
- PA3731
- PA3732
- PA3756
- PA3866
- PA4317
- PA4578
- PA4632
- PA5217
- PRTN
- PUTA
- PYOS5
- PYRG
- PYS2
- RAD51 (RAD51 recombinase)
- RECN
- RPLM
- RPLO
- RPLR
- RPLU
- RPSE
- RPSP
- SSB (small RNA binding exonuclease protection factor La)
- SUCC
- TIG

Gene set: ciprofloxacin pseudomonas aeruginosa gpl84 gse5443 chdir
Study: GSE5443
